tetroquinone-4159
Homo sapiens, Harmonizome dataset CMAP Signatures of Differentially Expressed Genes for Small Molecules

Set type: small molecule perturbation
Association: gene-small molecule associations by differential expression of gene following small molecule perturbation
Measurement: gene expression by microarray

Increased expression (98):
- SATB2 (SATB homeobox 2)
- TP53I11 (tumor protein p53 inducible protein 11)
- S100A8 (S100 calcium binding protein A8)
- ANKRD7 (ankyrin repeat domain 7)
- PILRA (paired immunoglobin like type 2 receptor alpha)
- CHAT (choline O-acetyltransferase)
- HR (HR lysine demethylase and nuclear receptor corepressor)
- CFAP69 (cilia and flagella associated protein 69)
- KCNJ5 (potassium inwardly rectifying channel subfamily J member 5)
- KLHL25 (kelch like family member 25)
- NDUFA2 (NADH:ubiquinone oxidoreductase subunit A2)
- GUCY1A2 (guanylate cyclase 1 soluble subunit alpha 2)
- CHRNB2 (cholinergic receptor nicotinic beta 2 subunit)
- GRM8 (glutamate metabotropic receptor 8)
- C2orf68 (chromosome 2 open reading frame 68)
- TMEM63A (transmembrane protein 63A)
- RABGAP1 (RAB GTPase activating protein 1)
- DTX2 (deltex E3 ubiquitin ligase 2)
- ARHGEF10 (Rho guanine nucleotide exchange factor 10)
- SLC22A7 (solute carrier family 22 member 7)
- SERHL2 (serine hydrolase like 2)
- IRF4 (interferon regulatory factor 4)
- AIM2 (absent in melanoma 2)
- COL15A1 (collagen type XV alpha 1 chain)
- SEMA5A (semaphorin 5A)
- APOL6 (apolipoprotein L6)
- CST8 (cystatin 8)
- SYNE1 (spectrin repeat containing nuclear envelope protein 1)
- FYN (FYN proto-oncogene, Src family tyrosine kinase)
- MAP4K2 (mitogen-activated protein kinase kinase kinase kinase 2)
- HSPA6 (heat shock protein family A (Hsp70) member 6)
- GPC3 (glypican 3)
- NHERF2 (NHERF family PDZ scaffold protein 2)
- PCNX2 (pecanex 2)
- DNAJC28 (DnaJ heat shock protein family (Hsp40) member C28)
- MID1 (midline 1)
- ELL2 (elongation factor for RNA polymerase II 2)
- RBPMS (RNA binding protein, mRNA processing factor)
- ERG (ETS transcription factor ERG)
- IFNA14 (interferon alpha 14)
- SPATA6 (spermatogenesis associated 6)
- ARMCX4 (armadillo repeat containing X-linked 4)
- ICA1 (islet cell autoantigen 1)
- SLC7A11 (solute carrier family 7 member 11)
- RNF125 (ring finger protein 125)
- CPLANE1 (ciliogenesis and planar polarity effector complex subunit 1)
- RUNX1 (RUNX family transcription factor 1)
- ZNF451 (zinc finger protein 451)
- KCNC1 (potassium voltage-gated channel subfamily C member 1)
- IBSP (integrin binding sialoprotein)
- RALGPS2 (Ral GEF with PH domain and SH3 binding motif 2)
- ARSD (arylsulfatase D)
- LRRTM2 (leucine rich repeat transmembrane neuronal 2)
- SAMD9 (sterile alpha motif domain containing 9)
- MAPRE3 (microtubule associated protein RP/EB family member 3)
- GBP1 (guanylate binding protein 1)
- S100A7 (S100 calcium binding protein A7)
- PKD2L2 (polycystin 2 like 2, transient receptor potential cation channel)
- VAV2 (vav guanine nucleotide exchange factor 2)
- ABCB6 (ATP binding cassette subfamily B member 6 (LAN blood group))
- A2M (alpha-2-macroglobulin)
- CYP4F8 (cytochrome P450 family 4 subfamily F member 8)
- ACAA2 (acetyl-CoA acyltransferase 2)
- LAMB4 (laminin subunit beta 4)
- ZER1 (zyg-11 related cell cycle regulator)
- SSX1 (SSX family member 1)
- RBMS2 (RNA binding motif single stranded interacting protein 2)
- PAX8 (paired box 8)
- ERG28 (ergosterol biosynthesis 28 homolog)
- ATN1 (atrophin 1)
- MTHFR (methylenetetrahydrofolate reductase)
- FBXO40 (F-box protein 40)
- AHSG (alpha 2-HS glycoprotein)
- CDC14B (cell division cycle 14B)
- HRH2 (histamine receptor H2)
- DGCR5 (DiGeorge syndrome critical region gene 5)
- POLL (DNA polymerase lambda)
- MICAL2 (microtubule associated monooxygenase, calponin and LIM domain containing 2)
- LYL1 (LYL1 basic helix-loop-helix family member)
- KALRN (kalirin RhoGEF kinase)
- ZXDB (zinc finger X-linked duplicated B)
- TM4SF1 (transmembrane 4 L six family member 1)
- ZMIZ2 (zinc finger MIZ-type containing 2)
- STS (steroid sulfatase)
- SYT2 (synaptotagmin 2)
- ZNF155 (zinc finger protein 155)
- DNAI2 (dynein axonemal intermediate chain 2)
- ABI2 (abl interactor 2)
- AKR1C4 (aldo-keto reductase family 1 member C4)
- COL3A1 (collagen type III alpha 1 chain)
- TONSL (tonsoku like, DNA repair protein)
- SPN (sialophorin)
- IL36R (interleukin 36 receptor)
- PSMB2 (proteasome 20S subunit beta 2)
- DGAT1 (diacylglycerol O-acyltransferase 1)
- NPR1 (natriuretic peptide receptor 1)
- CXCL8 (C-X-C motif chemokine ligand 8)
- LRCH4 (leucine rich repeats and calponin homology domain containing 4)

Decreased expression (99):
- AGMAT (agmatinase (putative))
- PLEKHO2 (pleckstrin homology domain containing O2)
- MTMR12 (myotubularin related protein 12)
- TRABD (TraB domain containing)
- ANXA2P3 (annexin A2 pseudogene 3)
- FAM76A (family with sequence similarity 76 member A)
- KHDRBS3 (KH RNA binding domain containing, signal transduction associated 3)
- ZDHHC14 (zDHHC palmitoyltransferase 14)
- SMAD5 (SMAD family member 5)
- TENT5C (terminal nucleotidyltransferase 5C)
- CLGN (calmegin)
- LOC729164
- SLC34A2 (solute carrier family 34 member 2)
- IFI6 (interferon alpha inducible protein 6)
- SYNC (syncoilin, intermediate filament protein)
- CBL (Cbl proto-oncogene)
- ADTRP (androgen dependent TFPI regulating protein)
- SCN1B (sodium voltage-gated channel beta subunit 1)
- GBP2 (guanylate binding protein 2)
- TRIM36 (tripartite motif containing 36)
- MAPK10 (mitogen-activated protein kinase 10)
- SLC5A5 (solute carrier family 5 member 5)
- SLIT2 (slit guidance ligand 2)
- ABCA7 (ATP binding cassette subfamily A member 7)
- FRMD1 (FERM domain containing 1)
- ANKH (ANKH inorganic pyrophosphate transport regulator)
- ZBTB44 (zinc finger and BTB domain containing 44)
- SNCAIP (synuclein alpha interacting protein)
- GNG3 (G protein subunit gamma 3)
- EPX (eosinophil peroxidase)
- LOC730101 (uncharacterized LOC730101)
- PSG4 (pregnancy specific beta-1-glycoprotein 4)
- ITIH2 (inter-alpha-trypsin inhibitor heavy chain 2)
- CLUHP3 (CLUH pseudogene 3)
- TAS2R10 (taste 2 receptor member 10)
- CALML5 (calmodulin like 5)
- TCN1 (transcobalamin 1)
- WDR33 (WD repeat domain 33)
- ACAD10 (acyl-CoA dehydrogenase family member 10)
- PPP2R3B (protein phosphatase 2 regulatory subunit B''beta)
- ARHGEF17 (Rho guanine nucleotide exchange factor 17)
- MRPS18C (mitochondrial ribosomal protein S18C)
- B3GALT4 (beta-1,3-galactosyltransferase 4)
- SLPI (secretory leukocyte peptidase inhibitor)
- PRELID3A (PRELI domain containing 3A)
- BHLHE41 (basic helix-loop-helix family member e41)
- PRAMEF11 (PRAME family member 11)
- RHBG (Rh family B glycoprotein)
- PARG (poly(ADP-ribose) glycohydrolase)
- MEFV (MEFV innate immunity regulator, pyrin)
- TET3 (tet methylcytosine dioxygenase 3)
- FGGY (FGGY carbohydrate kinase domain containing)
- FGF13 (fibroblast growth factor 13)
- CCNT1 (cyclin T1)
- SLC44A1 (solute carrier family 44 member 1)
- PARD6A (par-6 family cell polarity regulator alpha)
- CACNA2D2 (calcium voltage-gated channel auxiliary subunit alpha2delta 2)
- TRPM2 (transient receptor potential cation channel subfamily M member 2)
- AP1S1 (adaptor related protein complex 1 subunit sigma 1)
- MINAR1 (membrane integral NOTCH2 associated receptor 1)
- ATP6V1B1 (ATPase H+ transporting V1 subunit B1)
- ANKRD36 (ankyrin repeat domain 36)
- FLJ22184
- GFI1 (growth factor independent 1 transcriptional repressor)
- LRRC37A2 (leucine rich repeat containing 37 member A2)
- METTL16 (methyltransferase 16, RNA N6-adenosine)
- NAA80 (N-alpha-acetyltransferase 80, NatH catalytic subunit)
- OR2B6 (olfactory receptor family 2 subfamily B member 6)
- RNF2 (ring finger protein 2)
- FAM120C (family with sequence similarity 120 member C)
- SH2D4A (SH2 domain containing 4A)
- PHF14 (PHD finger protein 14)
- HOXC8 (homeobox C8)
- PADI1 (peptidyl arginine deiminase 1)
- ARID3B (AT-rich interaction domain 3B)
- ATG16L1 (autophagy related 16 like 1)
- ZSWIM1 (zinc finger SWIM-type containing 1)
- CRY2 (cryptochrome circadian regulator 2)
- SKI (SKI proto-oncogene)
- WDR4 (WDR4 tRNA N7-guanosine methyltransferase non-catalytic subunit)
- FGD1 (FYVE, RhoGEF and PH domain containing 1)
- CAMK1 (calcium/calmodulin dependent protein kinase I)
- SLC67A1-AS (SLC67A1 antisense RNA)
- ALOX12P2 (arachidonate 12-lipoxygenase pseudogene 2)
- ARHGAP4 (Rho GTPase activating protein 4)
- XRCC1 (X-ray repair cross complementing 1)
- NDOR1 (NADPH dependent diflavin oxidoreductase 1)
- LY6G6C (lymphocyte antigen 6 family member G6C)
- NIPAL2 (NIPA like domain containing 2)
- RNF122 (ring finger protein 122)
- GK3 (glycerol kinase 3)
- DDX54 (DEAD-box helicase 54)
- TRAF2 (TNF receptor associated factor 2)
- FAM169A (family with sequence similarity 169 member A)
- CCNO (cyclin O)
- APH1A (aph-1A gamma-secretase subunit)
- BICRA (BRD4 interacting chromatin remodeling complex associated protein)
- EPPK1 (epiplakin 1)
- NIPSNAP3B (nipsnap homolog 3B)
